Organism: Homo sapiens
Source: Enrichr library RummaGEO DrugPerturbations 2025
Set type: genes differentially expressed after treatment with a drug or compound
Resource: https://rummageo.com/

Up-regulated or higher (1280):
AARS1, ABCB1, ABI1, ABRAXAS2, ACAD11, ACSF3, ACVR1, ADAM17, ADAMTS1, AFTPH, AGAP5, AGAP6, AGAP9, AGFG1, AGO4, AGTPBP1, AHI1, AJUBA, AKAP17A, AKNA, ALDH1L2, ALG13, ALG2, ALG5, ALKBH3,
AMBRA1, AMMECR1L, AMOTL2, ANKHD1, ANKRA2, ANKRD11, ANKRD40, ANKZF1, AP3D1, AP4E1, APLF, ARC, ARCN1, ARF4, ARFGAP1, ARFGAP3, ARFGEF1, ARHGAP10, ARHGAP21, ARHGAP39, ARHGEF1, ARHGEF2, ARID1B, ARID4B, ARID5A,
ARIH1, ARIH2, ARK2N, ARL13B, ARMCX3, ARMCX5, ARMCX5-GPRASP2, ARPIN-AP3S2, ARRDC3, ASAH2B, ASB7, ASF1A, ASNS, ASXL1, ATAD2B, ATF3, ATF6, ATF7IP2, ATG13, ATP2A2, ATP8B2, ATXN2L, ATXN7, AUP1, AZIN2,
BAIAP2, BBC3, BBS7, BCAN, BCL6, BEST1, BET1, BEX2, BEX4, BFAR, BHLHA15, BHLHE40, BICRA, BLOC1S3, BLTP3A, BMS1, BOD1, BOD1L1, BRD1, BRD2, BRD4, BRD8, BRIP1, BRPF3, BRSK1,
BTG3, C11orf96, C17orf75, C1GALT1C1L, C6orf141, CA13, CADM2, CALCB, CALCOCO2, CALR, CALU, CAMK2N1, CANX, CARS1, CASP3, CASP8, CBX4, CCDC112, CCDC149, CCDC150, CCDC163, CCDC174, CCDC18, CCDC28A, CCDC50,
CCDC57, CCDC6, CCDC66, CCDC9, CCDC93, CCL20, CCN2, CCNB1IP1, CCNI, CCNJ, CCNL1, CCNL2, CCPG1, CDC25A, CDC42EP1, CDC6, CDK11A, CDK2AP2, CDK5RAP3, CDK7, CDKN1B, CDKN2AIP, CDPF1, CDR2, CDR2L,
CDV3, CEBPB, CEBPG, CECR2, CELSR3, CENATAC, CEP104, CEP120, CEP152, CEP295, CEP57, CEP57L1, CEP63, CEP89, CEP95, CFAP73, CGRRF1, CHAC1, CHAMP1, CHD1, CHEK1, CHIC2, CHMP1B, CHPF2, CHSY1,
CHTF8, CIRBP, CIRSR, CIZ1, CKAP2L, CLBA1, CLDN15, CLHC1, CLINT1, CLIP4, CLK3, CLK4, CLPX, CMSS1, CNBP, CNTRL, COBLL1, COG1, COG3, COL12A1, COLEC11, COPA, COPB1, COPB2, COPG1,
CPEB2, CPEB4, CPSF4, CRAMP1, CRBN, CRCP, CREB3L2, CREB3L4, CREB5, CREBBP, CREBRF, CRELD1, CRELD2, CRTC2, CRTC3, CSGALNACT2, CSNK1A1, CSNK2A2, CSPP1, CSRNP1, CSRNP2, CSRP1, CTCF, CTNNAL1, CUL1,
CWC25, CXCL2, CXCL8, CXXC5, CYLD, CYP20A1, CYP2C18, CYP2R1, CYTH1, CYTH2, DCAF10, DCAF12, DCAF5, DCLRE1A, DCP1A, DCUN1D2, DDIT3, DDIT4, DDX1, DDX50, DENND4B, DERL3, DESI2, DGKQ, DHRS2,
DHX29, DIAPH3, DLK2, DMTF1, DMWD, DNAH14, DNAH17, DNAH3, DNAH6, DNAJB11, DNAJB2, DNAJB9, DNAJC1, DNAJC10, DNAJC16, DNAJC18, DNAJC2, DNAJC21, DNAJC3, DNM2, DNPEP, DOCK3, DPF2, DPH5, DRC4,
DRC8, DSCAM, DUS4L, DUSP12, DUSP16, DUSP6, DUSP8, DYM, DYNLL2, DYRK1A, DYRK1B, E2F6, ECPAS, EDEM1, EEF1AKMT2, EEFSEC, EFL1, EGR1, EGR2, EGR3, EIF1, EIF1B, EIF2A, EIF2AK3, EIF2S2,
EIF3A, EIF3J, EIF4A2, EIF4EBP1, ELAC1, ELF4, ELOF1, ELP2, EMILIN2, EML2, ENKD1, EOLA2, EPC1, EPC2, EPM2AIP1, ERCC1, ERICH2, ERLEC1, ERN1, ERO1B, ERP44, ERRFI1, ETF1, ETV3, ETV4,
ETV5, EVI5L, EXO5, EXOSC1, EXOSC8, EZH2, FA2H, FAF1, FAM111B, FAM13B, FAM167A, FAM193B, FAM204A, FAM219A, FAM222A, FAM43A, FAM53C, FAN1, FBLL1, FBXO10, FBXO38, FBXO4, FBXO42, FBXO5, FBXO8,
FEM1B, FGF21, FICD, FIP1L1, FKBP2, FKRP, FNBP1, FNBP4, FNDC3B, FNDC7, FOS, FOSL2, FOXD1, FOXI3, FOXJ2, FOXJ3, FTSJ1, FUT1, FUT3, FYCO1, FYN, FYTTD1, FZD6, GAB2, GABPB1,
GABPB2, GABRR2, GADD45A, GADD45B, GADD45G, GALK2, GARRE1, GARS1, GATAD2B, GCC1, GCLC, GCNA, GFI1, GFPT1, GGACT, GGNBP2, GK, GLIS3, GMNN, GMPPA, GMPPB, GNL3, GOLGA2, GOLGA4, GOLGA6L9,
GOLGA8B, GOLGB1, GOLPH3, GOLPH3L, GOLT1A, GORAB, GORASP2, GPAT3, GPATCH1, GPATCH2, GPBP1, GPR50, GPR62, GPT2, GRB10, GRIPAP1, GRM2, GTF2B, GTF3C3, GTPBP2, GZF1, H1-0, H1-2, H2AC6, H2BC11,
H2BC15, H2BC26, H3-3B, H3-7, H4C15, HAPSTR1, HAX1, HBP1, HBS1L, HDAC5, HDLBP, HECA, HERPUD1, HEXIM1, HEY1, HEY2, HGS, HGSNAT, HID1, HINFP, HIRIP3, HKDC1, HLF, HM13, HMGXB3,
HMOX1, HOMER1, HOXD8, HSD3B1, HSF2, HSP90B1, HSPA13, HSPA5, HYOU1, IARS1, IBTK, ICA1, ID4, IDE, IER2, IER3, IFRD1, IFT38, IFT46, IFT56, IL6R, IMPACT, INHBE, INPP1, INPP5E,
INTS12, IQCB1, IQGAP3, IRAK1BP1, IRF2BP2, IRF4, IRS2, ITGA3, ITPRIP, JADE1, JAK2, JMJD1C, JMY, JUN, KANSL1, KAT14, KATNB1, KCMF1, KCNA1, KCNC3, KCNN4, KCNT2, KCTD20, KCTD4, KDM2A,
KDM3A, KDM4A, KDM6A, KHDC4, KIF1A, KIF24, KIF27, KIZ, KLF11, KLF4, KLF6, KLHL24, KMT5B, KRABD5, KRCC1, LARP1B, LARP6, LARS1, LATS1, LCA5, LEMD2, LETM2, LIG4, LIN54, LIN9,
LMAN1, LMO4, LOC102724428, LOC102724560, LONP2, LONRF2, LPIN2, LRCH4, LRIF1, LRRC37B, LRRC49, LRRC59, LRRFIP2, LSM14A, LTA, LURAP1L, LYSMD3, LZTFL1, MACO1, MAF1, MAFF, MAFG, MAFK, MAGEH1, MAGT1,
MAN2A2, MAN2C1, MANF, MAP1LC3B, MAP3K1, MAP3K10, MAP3K14, MAP3K4, MAP7D2, MAPK8IP3, MAPKAPK2, MARCHF5, MARCHF7, MARS1, MAU2, MBD1, MBLAC2, MBNL2, MBTPS2, MCFD2, MCMBP, MCTP2, MDC1, MED15, MED26,
MED30, MEF2A, MEN1, METTL22, MEX3C, MFSD2A, MGAM, MIA3, MIB2, MICAL1, MID2, MIOS, MIS12, MLH1, MLLT6, MMAB, MMGT1, MMP1, MOGAT2, MORF4L2, MOSPD1, MPHOSPH10, MRPL58, MSL2, MSTO1,
MT1X, MTBP, MTCL3, MTDH, MTHFD1L, MTHFD2, MTMR1, MTMR10, MTNAP1, MTRF1L, MTRR, MUS81, MXD1, MYDGF, MYEF2, MYLIP, MYO1D, N4BP1, N4BP2, N4BP2L2, NANS, NARS1, NATD1, NBPF12, NBR1,
NCAPG, NCOA7, NDC80, NDUFV3, NEDD4L, NEK1, NEK3, NEK4, NFE2L2, NFIL3, NFKB1, NFKB2, NFKBIL1, NFKBIZ, NFX1, NFXL1, NGLY1, NHLRC2, NHS, NHSL1, NIBAN1, NLRP4, NMD3, NME6, NOAZFP,
NOL8, NOP58, NPEPL1, NPHP4, NPIPB4, NR4A1, NR4A2, NRIP1, NSD3, NSMCE4A, NSRP1, NSUN6, NT5C2, NUCB2, NUP153, NUP98, NXF1, OBI1, OCRL, ODAD4, OFD1, OGA, OGT, OLIG2, OPTN,
OSBP, OSBPL2, OSBPL6, OSER1, OSTC, OTUD1, OTUD5, OTUD7A, OTUD7B, P3H2, P4HB, PABPC1L, PAIP1, PAK1IP1, PAPOLG, PARD3, PARP6, PCBD2, PCBP3, PCDHGA5, PCK2, PDCD7, PDIA3, PDIA4, PDIA6,
PDPK1, PDPR, PDXK, PDZD8, PEA15, PELI1, PELO, PER2, PEX13, PEX14, PEX5L, PGBD1, PGM3, PHF2, PHF20L1, PHF21A, PHF21B, PHF24, PI4K2A, PIBF1, PIGA, PIGBOS1, PIH1D1, PIK3C3, PIK3CA,
PIP5K1B, PJA1, PJA2, PKP4, PLAGL2, PLCD1, PLEKHM2, PLPP5, PMAIP1, PMS2, PNKP, PNPLA8, POC5, POFUT1, POGK, POLI, POLK, POLR3C, POLR3E, PPIB, PPIL4, PPM1B, PPP1R15A, PPP1R16A, PPP1R37,
PPP2CB, PPP3CA, PPRC1, PRDM11, PRDM2, PRKD2, PRNP, PROSER1, PROSER3, PRPF38B, PSAT1, PSTK, PSTPIP2, PTGES2, PTPDC1, PTPN21, PTX3, PVR, PXDNL, PXK, RAB39B, RAB3GAP1, RAB5A, RABGGTB, RAD17,
RAD18, RAD52, RAD54L2, RANBP17, RAP1GAP2, RAPGEF2, RASEF, RASSF1, RB1CC1, RBAK-RBAKDN, RBBP6, RBL1, RBM15, RBM33, RBM39, RBM5, RBM6, RCN1, RELB, REPS1, RFX1, RFX3, RGPD1, RGS16, RHEBL1,
RHOB, RIOK1, RIOK2, RIOK3, RIPK1, RIPK2, RMP64, RNASEH2A, RND3, RNF103, RNF111, RNF113A, RNF115, RNF122, RNF128, RNF13, RNF141, RNF146, RNF19B, RNF216, RNF24, RNF6, RNMT, RP9, RPGR,
RPN1, RPP38, RRAD, RRBP1, RRP12, RRP8, RSPH3, RSRC2, RTL5, RUNDC3B, RUSF1, RWDD1, RWDD2A, RWDD2B, RXRB, SAAL1, SALL3, SAR1B, SARS1, SBSN, SCAF4, SCAF8, SCAND3, SCG3, SCN3B,
SCYL1, SDAD1, SDF2L1, SEC11C, SEC23B, SEC24B, SEC24D, SEC31A, SEC61A1, SEC61B, SEC63, SEL1L, SELENOK, SELENOS, SENP2, SENP6, SEPSECS, SERINC1, SERP1, SERPINB8, SERPINB9, SERTAD1, SESN2, SETD2, SETD4,
SETD5, SETD7, SF3A2, SGCZ, SGF29, SGK1, SGMS2, SH2D3C, SH3BGRL, SH3KBP1, SHARPIN, SHC2, SHCBP1, SHROOM1, SIAH1, SIAH2, SIK3, SIL1, SIRT1, SKA1, SKOR2, SLC19A1, SLC1A4, SLC25A23, SLC25A25,
SLC2A3, SLC30A6, SLC33A1, SLC35A1, SLC35A2, SLC35B1, SLC35G2, SLC38A1, SLC38A2, SLC39A7, SLC3A2, SLC43A1, SLC6A9, SLC7A1, SLC7A11, SLC7A5, SLC9A1, SLC9D1, SLCO5A1, SLU7, SMAD1, SMAD4, SMARCA2, SMC4, SMIM29,
SNAPC1, SNAPC2, SND1, SNX15, SNX16, SNX31, SNX5, SNX9, SOCS4, SOCS6, SPAG9, SPCS2, SPEF2, SPMIP4, SPRED2, SPRY2, SPRY4, SPSB3, SPTAN1, SQSTM1, SREK1, SRP19, SRP68, SRPRA, SRPRB,
SSR1, SSR2, SSR3, SSR4, ST7L, STAT5B, STC2, STK24, STK33, STT3A, STX16, STX3, STX5, SUCO, SUGP1, SUGT1, SULF1, SUPT3H, SUPT5H, SUPT6H, SUPT7L, SURF4, SUSD5, SYCP2L, SYVN1,
TAB2, TAC1, TAF15, TAF1D, TAF3, TAF4B, TAF7, TAF8, TAFAZZIN, TAMM41, TAPT1, TARS1, TASOR2, TASP1, TAX1BP1, TBC1D3L, TBC1D9, TBCC, TBCK, TBPL1, TCF12, TCHP, TCIM, TELO2, TERF2IP,
TES, TFCP2L1, TFE3, TFG, TFPI2, TGDS, TGIF1, THAP12, THG1L, THNSL2, THOC7, TIAL1, TIMM9, TJAP1, TLCD5, TLK2, TLNRD1, TMA16, TMBIM1, TMED7-TICAM2, TMED9, TMEM128, TMEM175, TMEM214, TMEM217B,
TMEM231, TMEM39A, TMEM67, TMF1, TMX3, TNF, TNFAIP3, TNFRSF12A, TNFRSF9, TNNC1, TOM1L1, TP53BP2, TPP2, TRAF6, TRAIP, TRAPPC10, TRIB1, TRIB3, TRIM26, TRIM36, TRIM39, TRIM44, TRIM5, TRIM52, TRIM67,
TRIP11, TRMT11, TSC22D2, TSEN15, TSLP, TSPYL2, TSTD2, TTBK2, TTC17, TTL, TUBB3, TUBE1, TUBGCP3, TUFT1, TULP3, TVP23C-CDRT4, TXNDC11, TYW1B, UAP1, UBA5, UBALD2, UBE2D4, UBE2J1, UBE2O, UBE2Z,
UBXN11, UFL1, UFM1, UGDH, UHRF2, UIMC1, ULBP1, UNC5B, UPP1, UQCC3, USO1, USP21, USP32, USP36, USP47, USP53, USP7, USP8, UTP14A, VEGFA, VEZF1, VGF, VMP1, VPS54, VRK2,
VSIG2, WAC, WAPL, WARS1, WASHC1, WDR11, WDR19, WDR26, WDR45, WDR47, WDR53, WDR75, WDR83, WEE1, WHAMM, WHR1, WIPI1, WNK4, WNT3, WRN, WTIP, XBP1, XPOT, XRN1, YARS1,
YME1L1, YPEL5, YTHDF2, YY1AP1, ZBED3, ZBED5, ZBTB10, ZBTB21, ZBTB39, ZBTB43, ZC3H11A, ZC3H12C, ZC3H6, ZC3H7A, ZCCHC12, ZCCHC7, ZCCHC8, ZDBF2, ZFAND1, ZFAND2A, ZFAND3, ZFAND5, ZFP36, ZFP36L2, ZFP69B,
ZFP90, ZFPM1, ZFR, ZFTA, ZFTRAF1, ZFX, ZFYVE9, ZIK1, ZKSCAN2, ZKSCAN4, ZKSCAN5, ZKSCAN8, ZMYM5, ZMYND11, ZNF100, ZNF12, ZNF134, ZNF140, ZNF146, ZNF155, ZNF165, ZNF180, ZNF181, ZNF184, ZNF197,
ZNF202, ZNF212, ZNF22, ZNF222, ZNF227, ZNF23, ZNF239, ZNF24, ZNF250, ZNF263, ZNF266, ZNF274, ZNF275, ZNF280D, ZNF283, ZNF285, ZNF3, ZNF302, ZNF317, ZNF319, ZNF331, ZNF343, ZNF354A, ZNF354B, ZNF358,
ZNF365, ZNF391, ZNF420, ZNF425, ZNF426, ZNF429, ZNF43, ZNF430, ZNF433, ZNF445, ZNF451, ZNF461, ZNF473, ZNF48, ZNF496, ZNF501, ZNF518A, ZNF518B, ZNF527, ZNF529, ZNF550, ZNF554, ZNF568, ZNF569, ZNF577,
ZNF581, ZNF595, ZNF606, ZNF607, ZNF619, ZNF621, ZNF622, ZNF623, ZNF627, ZNF629, ZNF654, ZNF655, ZNF671, ZNF674, ZNF696, ZNF697, ZNF7, ZNF70, ZNF700, ZNF703, ZNF708, ZNF710, ZNF724, ZNF746, ZNF75A,
ZNF768, ZNF777, ZNF79, ZNF800, ZNF829, ZNF841, ZNF85, ZNF853, ZNF91, ZNF92, ZNF93, ZNHIT6, ZPR1, ZRANB1, ZRSR2, ZSCAN12, ZSCAN16, ZSCAN21, ZSCAN25, ZSCAN26, ZSCAN29, ZSCAN30, ZSCAN9, ZSWIM6, ZSWIM8,
ZUP1, ZXDB, ZXDC, ZYX, ZZZ3

Down-regulated or lower (1525):
NLRP2B, CENPI, FAR2, POLR3K, SLC68A1, UBE2G2, UTP11, NABP2, IGF1R, TUBB4A, PACS2, SLC2A10, EIF3I, PTDSS1, RTF1, LOC112694756, SDHD, DENR, TRIM58, TMEM50A, CROT, PIR, PKP2, MRPS35, TMTC1,
NF2, ETFDH, PPT1, SLC16A10, FGD6, SLC16A14, ZNF341, KIT, MCM6, MCCC2, UHRF1, ADH5, YWHAE, CSTF1, SREBF2, ALDH4A1, RDH13, MPPED2, PTPRF, MSX2, LRIG3, COBL, KDELR2, PRPF38A, STEAP1,
MOV10, SNAP29, FNDC10, PDLIM2, CCDC69, PHLDB2, PBX1, FAM120C, AIFM1, PDK3, GFM2, ERG28, SORBS2, TCAF1, RNFT2, JCAD, HSPBP1, PROS1, VDAC1, LAYN, KLHL22, RABL6, MYL6B, TFRC, NDUFS2,
MTHFD1, SLC61A1, TMEM131L, SDC3, COL5A1, PRUNE2, DAND5, MED14, UBL4A, TRIM16, NALCN, CCDC85C, EPN2, BACE2, HSPB1, OXCT1, PLIN3, NME4, TLE5, SMOC1, PRR16, SYBU, CAVIN4, ECI2, SLC25A11,
EIF1AD, RTL6, WDR91, HSPD1, BTN3A2, MVK, ARRB2, SLC16A9, BMP7, RIN3, MYOM2, SEPTIN3, DNAJC8, PIAS3, CIAO3, AMN1, EPHX1, NEK6, MDGA1, SMYD4, ZNF143, DEPDC5, B4GALT5, CADM1, CCND1,
RAPGEF5, BMP3, DPYSL5, PCYT2, TMEM132E, BLTP2, CAV1, TENT5A, APCDD1, NPPC, CLN8, MIURF, KBTBD4, VPS53, SCLY, TBK1, PTCD3, GDF11, NRP1, TRIM25, GID8, B9D1, NR3C2, LYPD1, BACC1,
CAP1, HOXC6, NPTX1, PDE3B, SNX6, RPUSD4, LDHD, NAP1L1, YWHAQ, HOXB6, SELENON, ACTL8, JARID2, ATP6V1G1, HMGB3, KANK2, DHX33, PCYOX1L, RAI14, HDAC1, SLC39A10, AREL1, NEK9, ESYT2, PLXNA2,
DPYSL3, COL6A2, ECHS1, RBM19, LLGL1, PLEKHA2, RFLNB, GTF3C1, AMDHD2, SMAD9, HADH, CD99, TSR1, NETO2, TBKBP1, IGFBP2, SYNGR1, ENPEP, TTLL12, UBE2N, LTBP1, SOX12, DFFB, BTF3L4, NSUN2,
RRP7A, ADAM15, GRAMD4, SNCA, TMEM126B, SMCR8, PLPPR2, FANCI, XRCC5, DIPK1A, LAMB1, LAMP1, FBLN1, NCSTN, MSH6, HTR3A, GALC, PITPNA, SCO2, AREG, SUPT16H, SLC38A4, CDON, CHMP7, CDKN2C,
GALNT10, BCAM, SCUBE1, CCDC8, ARLN, SH2D5, PRXL2A, SCGB1D1, GSTA4, SOD2, UBXN8, LAMTOR3, POP5, HSPA8, SHKBP1, NLGN2, NPEPPS, HLA-DOB, DAZAP2, SECISBP2, ILF3, MMAA, CES2, ITGA2, ALDH5A1,
MED28, UGT8, SLC15A4, USP5, GEMIN4, ITPKB, PPP1CC, HOXA10, TSLIG3A, FKBP10, L2HGDH, SLC39A1, TTF2, MPP2, CTDNEP1, HOXB7, ELOVL6, TXN2, EXOC7, DLGAP5, KIF26B, CYB5B, DPYSL2, TCF7L1, MED24,
MMUT, TM7SF2, XYLT1, ICMT, PRKCSH, KNOP1, GTF3C6, FGFR2, RCAN3, CNTNAP2, CAND2, CSE1L, IARS2, NREP, THNSL1, ZNF532, CXCL12, LRFN3, BCOR, PAPSS1, DENND3, ELOA, RBBP4, PSMA4, PAFAH1B1,
MINK1, PGRMC2, ALDH3A2, DCPH1, SLC6A8, MBTPS1, ERVMER34-1, SLC25A17, PGF, KBTBD11, CTPS1, SLC35B2, SULT1C4, YY1, NPRL3, DDIT4L, DCTN5, CCNE1, POLR1A, TOX4, RPS6KA1, KPNB1, CASP2, KLHL13, FRMD8,
GNAL, IGSF10, ENTPD5, NCAPD2, PAPOLA, PNPLA3, AMOT, BAG1, GTF2I, GSE1, GALM, IVD, HSPA1A, DNA2, NOTCH3, GMEB1, ATP5PB, HMGCS1, PCDH17, MTURN, PTGES3, DCAF11, HSP90AB1, FGF13, MATK,
SLCO3A1, TNFRSF10A, B3GLCT, DHX9, PCYOX1, AP2B1, MAST3, TM7SF3, TRAPPC1, RNF103-CHMP3, HNRNPD, CYB5R3, TNFRSF11A, SH3RF3, TCF19, NRXN3, RACGAP1, ARID3A, CD59, CMAS, TPM1, PELP1, GNPDA1, PDGFD, IPO8,
PSME1, DRG2, SND1, TSPAN12, BMP4, SULT4A1, EMILIN3, MAP2K6, XPO7, AP1B1, AKT1, TOP3A, SIX4, COPG2, TMEM237, DAAM2, USP28, SV2A, KLHL14, TSPAN3, MLXIPL, SGCD, LIX1L, CTNNB1, AK4,
SALL2, NNT, UXT, CHST15, NRDE2, SNW1, TUBA1B, DHCR24, SART3, SPARC, CLN3, RIC8B, SLC35A4, PRELID2, MEF2C, TMEM79, ACSL3, ZBTB4, CNTN4, IQGAP2, PCNX4, LAPTM4B, DHRS3, SOX9, HOXC13,
SLC7A2, NEFL, PSMB2, FOXN3, FN1, PRPSAP2, NAP1L4, CA12, TSC22D3, BRI3BP, IFIT1, LDHB, RNF167, SLC2A6, COLGALT1, LRRTM4, CAPN1, PRPF8, UROD, TDG, FLNB, BMP6, CALM1, NDC1, NUDT3,
COIL, FHOD1, MYB, HIBCH, DHCR7, TRIP13, DMTN, ABAT, F2R, SERTM1, NIPSNAP2, EXTL3, NCDN, PKIA, SPRING1, MRPL30, LGR5, ID3, URB2, INTS10, GPRC5B, GET1, NID2, NRM, ARMCX2,
DCTN1, NUP107, PFN2, SRSF6, CERK, SCIN, SERTAD4, RABL3, METTL13, ACTN1, BAX, PRKCH, MVD, CENPV, CLSTN3, DDX47, FOXRED2, GRN, C14orf132, SKAP2, SLC47A1, PTCHD1, SF3A3, PDHA1, SEPTIN11,
SIN3A, CMTM6, M6PR, FAM120B, PON2, NEFM, PDCL3, STMN3, TENM3, MAP3K5, BAZ1A, ABR, ATXN7L3B, HOXA1, FDFT1, DDB1, SLC16A13, SLC6A15, HSPA1B, CARMIL1, EDRF1, TLE3, PTCH1, FZD4, TNFRSF10D,
TMEM106C, TIPE1, COA6, APEH, FSTL1, S100A10, C19orf12, KAT2A, DCAKD, SLC17A5, INTS3, EIF4A1, CYTH3, DLAT, PAX9, SEPTIN2, SELENBP1, ANKRD9, POLR1B, ALDH1A2, KIF13B, FAM171A1, HSPE1, ESS2, SLC10A4,
ALX4, TSPAN7, CHST11, SUFU, FLII, THSD4, DEPTOR, HMGN2, DHFR, GM2A, MFHAS1, NQO2, TARBP1, WDR6, GTF2H5, CDH11, HMGN3, MSH2, HPS1, TAX1BP3, FLRT2, SLC25A10, EFTUD2, TTC38, SLC35F1,
RBFOX2, RAVER1, MAP3K11, KCNJ8, ZBTB12, SPTB, CKB, WLS, KAT5, HOMEZ, COLEC12, ST8SIA2, FBXO21, POLDIP3, HSD17B11, METTL25, TADA1, RTN1, HACD3, COL6A1, MYO10, MAOA, BCR, MSRB1, INF2,
AGPAT5, BAHCC1, MFSD1, NAPEPLD, ATP6V1B2, NELL2, LZIC, CAMKK2, VCL, AFF2, CCDC3, PYDC1, F11R, ELAC2, RAB8A, PLCXD1, DOCK4, CNTN1, PIK3CB, GPR157, SERGEF, VAT1, RASSF3, UNC5C, PCDHGC3,
EIF4B, RAB31, CIAO1, KCNMB4, KIAA0930, TRMU, FDPS, PEX19, TMEM14B, GPC3, NUDT16, INTS9, MOSPD3, PAICS, PYGO2, ISL1, SKIDA1, ST13, CSK, HOXC9, GCN1, EFCAB14, SLC4A8, BTBD3, CCDC25,
CAMKV, CHD3, UNC5D, MTHFR, RUNX1T1, LMF2, GLDC, SPON1, ALDOC, HMGA2, ZCRB1, CUL4A, PGPEP1, NFS1, CCDC106, PTPRZ1, HNRNPDL, SLC26A6, BCKDHB, PAQR5, CXCL16, PRSS12, ANKRD6, EVL, CNN3,
CEP85, ACYP1, SLC25A15, ENPP2, MTUS1, ANKFY1, PSMD5, GUCD1, SYT6, SEMA3D, RBM12, LRRC42, NR6A1, CD46, LMNB1, PSD3, ACACA, HDGF, EIF5AL1, NDRG3, PRDX1, RIMS3, COL21A1, CEP41, FCF1,
VEGFB, HOXC10, CSDE1, PAGR1, FECH, PIP4K2B, RETREG2, ARPC3, HIP1, MMAB, EHMT2, VKORC1L1, EXD2, TNRC18, KHK, SSBP3, SH3BGRL, RFX6, HS3ST3B1, JKAMP, CLN5, PTBP1, NSDHL, MICA, NUP210,
IPO4, TNFRSF19, C1D, HOXC11, CIPC, TFDP1, CCAR2, FOLH1, TMEM164, CYB5A, MLLT11, PCP4L1, ERGIC1, ECE1, ABCD3, LAMC1, CHML, MARCKS, RNF157, MSN, FZD1, SMYD2, ZNF286A, TXNRD1, RPAP1,
HNRNPK, CBX5, SPATS2, GPRIN3, TYRO3, DLC1, RBM23, LIMA1, ANAPC4, PKNOX2, LONRF1, EPPK1, PTMA, ELP5, EIF2B1, DLGAP1, GPX8, SH3PXD2B, SCARB1, CTSA, CCDC51, PPIL2, ARL4C, TNIK, RMDN1,
ATXN10, RARS1, SFPQ, GPC4, HMCES, ARHGEF25, SDHC, SEPTIN6, STXBP6, DLX5, NAA15, AKAP1, TRERF1, VMA12, GCNT1, HOXA6, TMEM229B, MMP16, ZNF692, ADAM23, LRP2, CYRIB, MOCS2, PLA2G4A, BPNT1,
DNM1L, PGAM5, SOAT2, SELENOW, ARF3, TDP1, ESYT1, JAG2, EIF2S3, CCDC137, ADAM21, MSMO1, LRPPRC, GBA1, NR2F1, SWT1, FGFR3, NAGA, LOXL2, SLC11A2, CCBE1, PRORP, CTTNBP2, EMG1, APOBEC3C,
SHLD2, ZBTB16, MED11, FAABTP, EARS2, SFXN1, TMEM97, ALDH1B1, MYD88, WNT5A, VBP1, SLC25A37, ADSS1, BMF, GNPTAB, SPAG7, SLC6A6, ATP5MC1, MAML3, RAB15, IL13RA1, COL4A2, ITGB5, TGFBR3, DAG1,
PIMREG, ADAMTS15, CGN, TSPAN6, SHMT1, LOX, ATP9A, NPNT, ZNF395, PPP1R14C, BNIP3L, EIF4G1, TRHDE, ZBED1, KLLN, ZNF512, ATP6V0E2, FOXM1, RANBP1, TSPAN9, GNAI2, ARHGAP19, MAF, CDK5, KIAA1143,
CHURC1, SOAT1, CPT2, CYFIP2, FAM156A, SCD5, POLR3H, ACOD1, HSPA4, ZNF551, OTULINL, MED9, REEP2, ZNF287, PAG1, COL2A1, AS3MT, C12orf75, SLC13A4, GPAM, SPAG5, ZNF185, IRS4, ARID5B, HNRNPH2,
RRM2, UTP18, TMEM255A, ROBO2, ZNF503, CBX2, WRAP53, CDK18, UBA1, SFRP1, SPTBN2, LAMC3, DCAF6, FLVCR1, PDZRN3, ACLY, PLEKHH3, LARS2, PFAS, VPS33A, SORL1, FADS2, PSMC1, ANAPC7, ZNF8,
SQLE, MARS2, C12orf43, INSIG1, CNOT7, ZNF326, SDC2, MCTP1, BTRC, LYPD6, SGPL1, WDR77, PPM1F, HOXA4, SAMD5, SUOX, HSPA1L, SLC35B4, FXYD6-FXYD2, TMEM179, KHDRBS1, APLP2, VRK1, PAFAH1B3, SNCAIP,
ORC3, SAMD11, VASH2, UCP2, HNRNPUL1, GRWD1, ARPC5, PARP1, IL17RA, AGO1, MBOAT2, WBP11, POLE2, MAPK8IP2, ADIPOR2, LDLR, HADHB, HOXC4, TNFRSF10B, COL4A1, GATD3, NIPSNAP1, FXR2, PNMA1, DNAJC14,
FKBP3, CTSB, GFRA1, DHRS4L2, CORO1C, DERPC, ATP5F1B, PSMD9, RAN, RITA1, OTUB2, CACYBP, SIX1, TRIM14, MCM4, UNKL, MRPL41, ATG14, FLT3, MED31, DIXDC1, SEPHS1, NRCAM, ADD3, CHTOP,
ACO1, CHODL, RRM1, MAP3K13, MECR, FASN, PAPSS2, ADSS2, EPHA7, CELSR2, KCNH8, MCM7, ABCF2, GLYAT, PLPBP, GNS, STMN1, MAML2, WSB2, PRDX3, FSTL3, PXMP2, POLR3GL, PMS2, POTEF,
CDC23, GATB, GYS1, OGG1, LPCAT1, MYCBP, LDHA, CERS6, MTMR7, ARV1, CDK2, ALKBH5, DPP3, TIMP2, NCOA3, DDR2, SRSF2, HSP90AA1, FAM234B, YWHAB, NUP133, AP3S1, ADAR, CHDH, YIPF1,
KCTD9, CAND1, ST3GAL1, COPS7A, EPHX2, TOMM40L, HNRNPM, TOMM20, SC5D, PPP2R1B, LPCAT4, WDR3, DBI, U2AF2, B4GAT1, SF3B3, HOXA13, MTFR1L, RHOT2, GABRB3, PRR14L, LRFN1, DCLK1, SUMO2, BUB3,
ASIC1, PSME3, MGST1, EFEMP1, ADGRA2, NDRG2, PPP2R2A, SLTM, SS18L1, MUSK, FOXA1, YWHAH, LRATD2, SNRPD3, SAMHD1, KRR1, CHST12, GXYLT2, ACOT2, PGM2, CDCA2, MIMS2, CABIN1, UBE4B, ITGA4,
RNF41, UBAP2L, TYMS, RBBP9, ACVR2B, AGRN, KREMEN1, C1R, WWC1, LYRM2, SRR, NSF, IDH2, COX15, PDP2, XRCC6, SYNDIG1, TNFAIP8, NRDC, SLC39A9, LGALS3BP, LLPH, LARGE1, NYNRIN, MRI1,
DBT, PFKM, CAMKK1, IGFLR1, COCH, POMGNT1, GLCE, KIF1C, EIF4E2, RBMX, LIMCH1, BMP2, TPGS2, LMTK1, MPDU1, LRRC3, IGSF3, LDLRAD4, DDX19A, TCFL5, TSFM, POLR3D, HMGCR, MDM2, BPHL,
AP3M1, CARS2, DLX1, CBX6, UBE2L3, GALNT11, UQCR10, PALS1, VDAC3, SNRNP40, CYB5D1, CTSC, PKNOX1, BTBD6, TCOF1, TOMM22, KIRREL1, NOL11, MARCKSL1, HNRNPA3, GRID1, ACVR1B, ERI1, GLOD4, MEST,
BMP1, SHROOM3, PYGL, TMT1A, CDK4, ACOX1, UFC1, MEOX1, UBE3C, CABLES1, PLS3, SEC14L3, ACADSB, PCOLCE2, VCF2, PIM2, TESMIN, TIMELESS, FAM20B, ISG20L2, VCAN, SLC20A1, ACOT1, BZW2, GSTP1,
SLC19A1, H2AZ2, SEPTIN9, PPM1H, ABHD11, NXN, SUDS3, NAGPA, GLI2, SMAD6, JPT2, LAMA4, RBM14-RBM4, ITGB1, LRP8, LPCAT3, GAA, FABP5, IDH1, SPRYD4, SIAE, GATC, PIK3R2, PODXL2, TSPO,
PEX11A, TRUB2, CHEK2, PLPP3, EPHA4, MPRIP, UTP20, SNRPE, SLC29A1, MOCS1, HOXB3, TUSC3, PGAM4, IFI16, SUCLG2, NT5DC2, PLBD2, CDK2AP1, TMEM143, CENPX, MAPK7, STK38, HAUS2, NEIL2, EPAS1,
SRRD, GPM6A, WDR81, KPNA6, GALP, KDM2B, PRAG1, PABPN1, GPR176, ACD, FUCA1, TLX1, FUT8, FAM107B, TMSB4X, SENP3, TIMCC, TPI1, PRDX5, UBR7, RARB, MTARC1, PTPRU, UNG, PSMA6,
PGRMC1, PLD6, PALD1, METTL16, KCNK2, DEAF1, MYBBP1A, YARS2, NTN1, FANCD2, UBE2G1, TSPAN2, DVL2, DDX24, MANEAL, CPNE7, LMBR1, PEG10, DCAF7, DDAH1, COXFA4, GGCT, THRA, CALM3, MAP2K4,
DNAJB1, STEAP3, JAKMIP1, UNC45A, APEX1, COL4A6, CCDC134, ITGB1BP1, LIN7A, CCT6A, CBX3, VAV3, SNX7, MOB3B, NLN, SACK1H, VASH1, NDNF, PLCB2, ALG1, PIP4K2C, SLC25A1, CS, PEDS1, GLUL,
ADAM11, C1QBP, GALNT18, PBX2, TTC19, CYBA, COL14A1, TSPAN14, PNPLA6, ALDH6A1, RERG, CRYZ, TUBB, PEBP1, EIF2AK1, PRUNE1, MCC, IPO5, AKAP12, CNTROB, METAP1, ASTN1, PRXL2B, CDH15, IGFBP5,
TRAPPC2L, ABHD17C, LGR4, PSMD11, GCSH, ASAH1, MARVELD1, COL18A1, PCDH20, SREBF1, CERCAM, PTGR3, PPID, PTK7, SEMA3A, SRXN1, PKM, LGI2, MAPK4, VPS50, ANP32A, HIBADH, MAN1C1, GNG4, RBBP7,
EBF2, BRD7, ARHGDIA, NELFCD, TCF7L2, DDTL, VAC14, CLPB, USP18, MGMT, CTNS, NASP, RUSC1, SLC35G1, PPP1R3B, NTPCR, LTBP3, RAB11FIP4, EPB41L1, ARMC7, ZNF335, DCTN6, ACP3, COX20, PTP4A2,
SLC1A1, NUMBL, HOXA5, MTCH2, EFNB1, LRFN4, SCO1, SLC25A23, TMCC3, UBTF, HOXB13, RNF43, CCNG1, EGLN3, PHF23, INTS1, VPS41, FRMD6, CYP4X1, DYNC1I1, NAA40, UPF2, CAPRIN1, CCNF, TFCP2,
GALNT14, ZFYVE26, CDCA3, FASTKD5, CDCA4, MN1, AIF1L, SULF2, FSCN1, NID1, UMPS, KIF20A, CCHCR1, GAS2L1, POLR1G, PSMD1, AKT2, LRRC45, HSBP1, CPVL, PODXL, NUP188, GPD1L, GLB1L2, ALDH9A1,
PSMB5, ELL3, QRICH1, IDI1, PFN1, TELO2, SULT1A1, OGDH, TRIB2, COMMD9, MRPS7, UBE2V1, IPO9, XPO1, KLHL12, ERLIN2, PCSK6, CDH19, NR2F2, CLMN, SNX27, TPM3, ATP1A4, CTNNA3, SPHK2,
GALNT2, ST6GALNAC3, RAB3B, RND2, CNNM1, MYH10, ESRP2, MXRA7, NUP155, CHST3, ITGA8, POU3F3, TTYH3, L3MBTL2, LTA4H, PAPLN, DDX17, CLUH, SCD, ST3GAL5, BMP8B, SZRD1, MAT2A, FZR1, SERAC1,
DARS2, TRMT2A, BCCIP, NTHL1, MYO1E, TIGAR, SLC29A2, ALG6, DGCR2, FLRT3, TMEM183A, SLC1A3, UBE3B, STK31, SESN1, NACC1, VPS29, SLC25A3, CDC25B, TDRP, SORD, CA2, MAPK1, S100PBP, SYCP2

Gene list: GSE158834 2 V 9 PALMITIC ACID HUMAN
Study: GSE158834
